Organism: Homo sapiens
Source: Harmonizome dataset Tahoe Therapeutics Tahoe 100M Perturbation Atlas
Set type: drug perturbation
Association: gene-drug perturbation associations by differential expression of gene following drug perturbation
Measurement: gene expression by RNA-seq

Increased expression (100):
- PTMA (prothymosin alpha)
- VIM (vimentin)
- HSP90B1 (heat shock protein 90 beta family member 1)
- TAF1D (TATA-box binding protein associated factor, RNA polymerase I subunit D)
- BIRC3 (baculoviral IAP repeat containing 3)
- ZNF292 (zinc finger protein 292)
- CENPF (centromere protein F)
- HSP90AB1 (heat shock protein 90 alpha family class B member 1)
- IGFBP3 (insulin like growth factor binding protein 3)
- UACA (uveal autoantigen with coiled-coil domains and ankyrin repeats)
- HILPDA (hypoxia inducible lipid droplet associated)
- NAV2 (neuron navigator 2)
- NAP1L1 (nucleosome assembly protein 1 like 1)
- TPX2 (TPX2 microtubule nucleation factor)
- HMMR (hyaluronan mediated motility receptor)
- SETD5 (SET domain containing 5)
- ANKRD28 (ankyrin repeat domain 28)
- NCKAP1 (NCK associated protein 1)
- HJURP (Holliday junction recognition protein)
- ATP13A3 (ATPase 13A3)
- ERC1 (ELKS/RAB6-interacting/CAST family member 1)
- GBE1 (1,4-alpha-glucan branching enzyme 1)
- HNRNPU (heterogeneous nuclear ribonucleoprotein U)
- BIRC6 (baculoviral IAP repeat containing 6)
- DDX46 (DEAD-box helicase 46)
- TRIO (trio Rho guanine nucleotide exchange factor)
- TOP2A (DNA topoisomerase II alpha)
- RAI1 (retinoic acid induced 1)
- NGLY1 (N-glycanase 1)
- ASPM (assembly factor for spindle microtubules)
- AKAP13 (A-kinase anchoring protein 13)
- SREK1 (splicing regulatory glutamic acid and lysine rich protein 1)
- UBR5 (ubiquitin protein ligase E3 component n-recognin 5)
- SPTBN1 (spectrin beta, non-erythrocytic 1)
- ANKRD11 (ankyrin repeat domain 11)
- PUM2 (pumilio RNA binding family member 2)
- PYGL (glycogen phosphorylase L)
- NUP58 (nucleoporin 58)
- TM9SF2 (transmembrane 9 superfamily member 2)
- BNIP3L (BCL2 interacting protein 3 like)
- TPM4 (tropomyosin 4)
- ANKRD12 (ankyrin repeat domain 12)
- RBM25 (RNA binding motif protein 25)
- CEP250 (centrosomal protein 250)
- SPDYA (speedy/RINGO cell cycle regulator family member A)
- SEC23A (SEC23 homolog A, COPII component)
- NBAS (NBAS subunit of NRZ tethering complex)
- ELP2 (elongator acetyltransferase complex subunit 2)
- PIKFYVE (phosphoinositide kinase, FYVE-type zinc finger containing)
- CXCL8 (C-X-C motif chemokine ligand 8)
- SLC2A3 (solute carrier family 2 member 3)
- ENO1 (enolase 1)
- BRAF (B-Raf proto-oncogene, serine/threonine kinase)
- AREG (amphiregulin)
- HIP1 (huntingtin interacting protein 1)
- TPR (translocated promoter region, nuclear basket protein)
- RPS21 (ribosomal protein S21)
- YBX1 (Y-box binding protein 1)
- TNKS (tankyrase)
- NKTR (natural killer cell triggering receptor)
- KIAA1958 (KIAA1958)
- RPS6 (ribosomal protein S6)
- KIF18B (kinesin family member 18B)
- HNRNPA2B1 (heterogeneous nuclear ribonucleoprotein A2/B1)
- RPL35 (ribosomal protein L35)
- YEATS2 (YEATS domain containing 2)
- DERA (deoxyribose-phosphate aldolase)
- BIRC2 (baculoviral IAP repeat containing 2)
- WAC (WW domain containing adaptor with coiled-coil)
- PCBP2 (poly(rC) binding protein 2)
- SCD (stearoyl-CoA desaturase)
- HIF1A (hypoxia inducible factor 1 subunit alpha)
- ABL1 (ABL proto-oncogene 1, non-receptor tyrosine kinase)
- GIGYF2 (GRB10 interacting GYF protein 2)
- RPS2 (ribosomal protein S2)
- ZCCHC7 (zinc finger CCHC-type containing 7)
- CKAP5 (cytoskeleton associated protein 5)
- NEDD4 (NEDD4 E3 ubiquitin protein ligase)
- NAMPT (nicotinamide phosphoribosyltransferase)
- PPIG (peptidylprolyl isomerase G)
- LMNB1 (lamin B1)
- DLGAP5 (DLG associated protein 5)
- LDHB (lactate dehydrogenase B)
- CUL5 (cullin 5)
- UVRAG (UV radiation resistance associated)
- SET (SET nuclear proto-oncogene)
- XPO1 (exportin 1)
- EGLN1 (egl-9 family hypoxia inducible factor 1)
- UBE2V2 (ubiquitin conjugating enzyme E2 V2)
- CTNNA1 (catenin alpha 1)
- CEP295 (centrosomal protein 295)
- TBL1XR1 (TBL1X/Y related 1)
- AVL9 (AVL9 cell migration associated)
- ARID2 (AT-rich interaction domain 2)
- SS18 (SS18 subunit of BAF chromatin remodeling complex)
- AURKA (aurora kinase A)
- TTBK2 (tau tubulin kinase 2)
- NCOA6 (nuclear receptor coactivator 6)
- ESYT2 (extended synaptotagmin 2)
- SEPTIN10 (septin 10)

Decreased expression (100):
GAPDH, ZC3HAV1, LOC112694756, TMSB10, HMGA2, TPT1, EGR1, RPL35A, ANXA2, FTL, DPYD, IGF2, IFIT2, VCL, FNDC3A, RIGI, NUCKS1, POLR2A, PALM2AKAP2, CD55, ENO2, RALY, YWHAB, OASL, PARD3,
IL6ST, HNRNPC, TM4SF1, H3-3B, PRKCA, PRSS23, IMMP2L, WNK1, AK1, DDX5, FUS, SMURF1, SMYD3, IER3, RHOBTB3, RPL32, ZC3H6, OSMR, RERE, CHCHD2, DTNA, GLCCI1, NLK, TIMP1, INTS6,
ISG15, SERPINE2, IFIH1, NR4A2, NFAT5, ANGPTL4, RAB7A, NFE2L2, ZSWIM6, RPS15, AKT3, HLA-C, CLASP2, PURA, PHF14, GNAQ, MTHFD1L, ATF7IP, AFF4, EPC2, TOX2, RPL38, CD44, EIF4G2, MT1X,
N4BP2L2, BRIP1, NALCN, FNDC3B, PRR16, ZMYND8, STAG2, SLC38A2, LGALS1, PTPRK, S100A9, CLIC4, DOCK4, UBB, MBD5, NPC1, CD59, TNPO1, KIF13A, TAS2R14, EIF2S2, ZNFX1, PPP1R10, HLA-B, MYADM

Gene list: Pravastatin (sodium)_SW 1271
Pravastatin (sodium) perturbation in SW 1271 cell line (Tahoe Therapeutics)
